Organism: Homo sapiens
Source: Enrichr library Sciplex Drug Perturbation Signatures 2025
Set type: genes differentially expressed after treatment with a drug or compound
Resource: https://jaspar.elixir.no/

Up-regulated or higher (500):
NUDT3, NASP, KPNA6, RESF1, UBB, PHC3, VPS41, TMBIM6, TMOD1, GMCL1, NCOR2, NDUFA1, VCP, HERC1, TRIP11, MTDH, OPA3, GCN1, GOLGB1, ZC3H18, OAZ1, TENT4A, ASCC3, RPL32, ZNF638,
RNF24, NUCB1, ERC2, SMG1, EIF3J, FER, HAUS2, BRD10, E2F3, SP100, POTEF, DCAF6, VEGFA, TTC17, CNTNAP2, ACSM3, COX8A, NELFA, IMMP2L, DDX50, TOP2A, GIT2, FBXO9, EXOSC10, ACSL4,
RPL37, NPEPPS, SERTAD2, NCKAP1, ATP2B4, ATF6, BST2, RSL1D1, HIPK3, WDR44, AP3M1, FYCO1, CNOT2, KPNB1, IGF2BP1, SUGP2, PPP4R3B, VPS13B, CHD4, PUM3, EIF3B, SUCLG2, BFAR, RPLP0, SNRPA1,
BICD1, FNBP1, TUBB, LONP2, AURKAIP1, CAP1, NCAPH, PLOD3, TFRC, MLLT10, NLK, WDR36, SLC30A5, ZFAND6, WWOX, MEIOB, SMARCC2, DYNC1H1, TRAM2, SMC4, ASPM, PSMD12, LRCH3, MAZ, EXOC1,
PHF20L1, HSP90AB1, LRBA, TGFBR1, STMN1, LDLRAD3, F2RL3, RPS29, RICTOR, PCGF3, SESN2, RPS5, LARS1, RNF4, LAPTM4B, CPED1, RAP1B, STAT3, TMPO, GALNT12, OPHN1, UBE2I, ESYT2, UBE3A, RPS10,
CHST11, PPP4R1, STK24, ST3GAL2, ARHGEF12, DAZAP2, YWHAZ, IFT25, NCOA1, SYNCRIP, ZNF83, QTMAN, SUPT16H, MUSK, HBZ, PIK3C3, FTL, GEN1, TNRC18, RPL37A, INTS10, EIF3I, ADD1, PABPC1, KTN1,
IQGAP2, KIF14, FNIP2, FAM178B, NIPSNAP2, HMBOX1, USP14, NDUFA5, AFG2A, VPS51, TOR1AIP2, NUDT4, TPX2, LSG1, RPS9, SCD, SORT1, HNRNPC, LARP1, TANK, RPN2, TMEM164, SNX19, SLC35E2B, USP20,
RPL15, TAOK3, SERBP1, KCTD20, FARS2, XKR3, SLC25A1, PRDM4, REPS1, SP3, ANLN, PDE3B, SMARCC1, PLIN3, CEP350, QSER1, PRDX5, ACVR1, TMEM50A, DLAT, PUM1, RBM33, DNAJC9, NOSTRIN, MECP2,
HIVEP1, PGK1, NUP160, RPS6, WDR73, UFD1, UBTF, PITPNB, GMPS, FRYL, UPF2, CLCN3, PRRC2B, UBE2E3, ATP1A4, SPTBN1, SLC7A11, KDELR1, ENPP3, PPP2CB, CMBL, MRPL13, HGSNAT, RPS3A, CNOT6L,
CERS6, SRMS, SUMO2, TUFM, STXBP5, DBF4, MAP4, KIF20B, MSI2, MOSMO, APOBEC3C, BSG, PPP1R9B, SLC44A5, DDX56, CMC4, PTPN11, CEP192, SPC24, AKAP9, ATP5MC2, PIK3CA, TMEM192, SRPK2, POLR3B,
ARHGAP22, MYADM, TEC, UBP1, ATXN7L3, NCAPG, CDC42BPA, TFR2, PTP4A2, LONP1, USP15, PITX1, MAPK8, FNDC3A, CEP57, COX7A2, PSMD14, RANBP2, AKT2, WDR37, ANTXR2, MTHFR, HSPB1, AFF1, ANKRD17,
ZNF644, MAF1, MAP3K20, PHC2, ARID2, GANAB, FUCA2, CLNS1A, YARS1, RPL12, DEK, SUZ12, RPS2, THOC1, FXYD5, TXNIP, GTF2I, NFIA, FKBP14, RPS12, RACK1, NUBPL, ANKRD12, ADGRE2, RBM26,
NSUN6, KMT2E, PSMA5, SET, YDJC, TICRR, GRSF1, KNL1, MFGE8, SEC62, RCSD1, TRPS1, PCM1, CLEC16A, NEMF, ARID1A, RPS6KA5, MACC1, DSTYK, PDLIM5, PCMT1, ACYP2, NUDT5, RALGAPA1, HOOK3,
NTHL1, MARCHF7, RCC2, ITGB1, MYH10, TAPBP, SMYD3, AHI1, PRRC2C, HPCAL1, LRRC41, SFTPA2, CREB3L1, LEPROT, BABAM2, KNOP1, NCAPD3, BCAT1, CRPPA, EPHB6, RPLP1, MTMR14, FASN, SLC19A1, PTBP3,
PPM1H, BTAF1, SLC71A2, ZEB2, PSMD1, PA2G4, TEAD1, IL6ST, DNAJC1, UQCR11, CRTAP, RAB27A, WDR12, RPL6, CDAN1, RHAG, HADHA, SUMF1, NARS1, PRKCSH, MBOAT2, CCDC32, UBAP2, LATS1, SRSF11,
SYMPK, INTS6, ITM2B, NAA15, CDC16, HNRNPA1, DLGAP4, PDLIM1, HBE1, HNRNPU, SUCLG1, NSMAF, RAB31, EIF3A, TMEM131L, DHCR24, CHD1, TP53BP1, MYBL2, RPL13A, CEP104, FBXO11, BRD4, NUP107, MARCHF1,
AIG1, NUCKS1, TTC28, NIPBL, TRIM28, PRPF4, OSTC, SKA2, EEF1A1, UBE2L3, RPL3, SAPCD2, POLE, WDTC1, NR2F2, RPS23, VARS1, MACF1, CCAR1, TET1, SEC16A, GGA2, SAMSN1, PTTG1IP, AQP3,
FAM78A, FAM13A, RCL1, RABEP2, RPL18, GALNT5, ARHGAP18, VWDE, OTUD4, VTI1A, TFPI, CDK6, RPL29, AKR7A2, YIF1B, PIGL, TSLIG1, BAX, SCN9A, FOXRED2, URI1, POU2F1, LMAN1, DDX55, TRIM33,
EIF2AK2, LNPK, VPS8, TOP2B, HNRNPA2B1, SLC2A3, NR6A1, SSR1, MCAM, VPS54, P4HA1, POLDIP3, ACTR3B, TGFB1, CTTN, VAPA, EIF3D, GALNT1, ABCC4, HEATR3, TNPO3, COLGALT2, TMEM184C, BRIP1, NUB1,
PRR11, SLC25A13, MKNK2, SLC39A11, UBE2N, DCAF7, TAC4, PSMD2, MYO16, SCLT1, MKI67, CCDC88A, CENPF, OSBPL8, CALM2, ELOVL6, HMGCS1, MAP4K3, SOS1, ATP7A, ZBTB11, RPLP2, NCK1, MED13L, TUG1

Down-regulated or lower (499):
ABCA7, ABL1, ACSL3, ADAM9, ADAMTS3, ADAR, ADCY8, ADGRB3, ADGRV1, ADNP, AFMID, AGFG1, AGO2, AGPAT4, ALG8, AMBRA1, ANK3, ANKS1A, ANO10, ANP32A, AP3B1, AP3D1, ARF4, ARHGAP21, ARID1B,
ARK2N, ARL5A, ASAP1, ASPH, ATAD3A, ATAD5, ATG13, ATG7, ATP11C, ATP5MC3, ATP6V0E1, AVL9, BACH2, BAZ1A, BAZ1B, BCAP29, BICRAL, BIRC6, BLM, BMP2K, BMPR1A, BRAF, BRCA1, BTBD1, BTRC,
CADM2, CALN1, CAPN1, CAPN2, CAPRIN1, CARD11, CASK, CASP8AP2, CBL, CCDC12, CCDC57, CCDC6, CCDC88C, CCDC93, CCM2, CCNL2, CCNY, CCSER2, CD2AP, CD53, CDK17, CDKAL1, CDR2, CDYL, CENPP,
CEP85, CFAP161, CHCHD10, CIZ1, CKAP5, CLASP1, CLIP1, CLTC, CNST, CPEB3, CPSF3, CR1L, CSE1L, CSNK2A2, CSPP1, CTBP2, CUL4B, DDX46, DEPDC1B, DHX15, DHX8, DHX9, DIAPH1, DIP2A, DLG1,
DLGAP3, DMD, DNA2, DNAH14, DNAJC3, DNM2, DPM1, DSCAM, DYRK1A, ECE1, EEFSEC, EFTUD2, EGFL7, EGLN1, EHBP1, EIF3H, EIF4G3, ELF2, ELL2, ELOVL5, EMC2, ENSA, EPB41, ERCC8, ERICH1,
ETV6, EXO1, EXOC3L2, EXOC4, EXOC6, EXT1, EYA3, EZH2, FAM168B, FAM222B, FANCA, FASTKD1, FBXL13, FCHO2, FDPS, FGD6, FKBP5, FOXO3, FUBP3, GAB2, GABRE, GAN, GDA, GFPT1, GMDS,
GNAQ, GOLGA4, GPC5, GRAP2, HAUS6, HDAC2, HECTD4, HELZ, HIBADH, HIP1, HIPK2, HM13, HNRNPM, HNRNPUL1, HOMER1, HP1BP3, HSP90AA1, HSP90B1, HSPA5, HSPA9, HYCC2, IARS1, IMMT, INO80, INTS4,
INTS8, ITGA5, ITPK1, JAK1, JARID2, KANSL1, KCNK1, KCNQ5, KDELR2, KDM2B, KIF2A, KLHDC10, KLHL22, KMT2C, KRI1, LARP4B, LARS2, LDAH, LDHA, LDLR, LIN28B, LIN9, LMBR1, LPIN1, LRP8,
LRRC8B, LUC7L, LUC7L3, LUZP1, LYAR, LYRM4, MAGT1, MAML2, MAP3K5, MAPK1, MAPK14, MAPRE2, MARCHF3, MARCHF6, MAST2, MBD4, MBD5, MBNL2, MCM3, MCU, MDN1, MEPCE, METAP1, MGAT5, MIA3,
MIB1, MICAL3, MICU1, MIDN, MLXIP, MMS22L, MON2, MRPL37, MRPS27, MSH2, MSN, MTCH2, MTCL2, MTR, MVD, MYO19, MYO1D, MYO9B, MYSM1, NAMPT, NAV1, NBAS, NBEAL1, NCALD, NCAPG2,
NCOA6, NEK7, NF1, NFAT5, NFE2L2, NFX1, NIBAN1, NMU, NOL4L, NRDC, NSRP1, NT5DC1, NUP133, NUP153, NUP210, NUP42, NVL, ODF2, OGDH, OGFOD3, OTUD5, P4HB, PAICS, PAN3, PARD3B,
PCDH9, PCSK6, PDS5A, PDS5B, PDSS2, PEAK1, PI4KA, PIK3C2A, PIK3CB, PKM, PKN2, PLCD1, PLCL1, PNPT1, POLA1, POLG2, POLR1A, POLR1B, POM121, PPA2, PPARGC1B, PPFIA1, PPIB, PPIL2, PPM1E,
PPM1F, PPP1R12A, PPP2R5A, PPP2R5E, PPP6C, PPP6R2, PPP6R3, PRDX4, PRELID2, PRKAR2A, PRKCA, PRKCI, PRKD3, PRKDC, PRR14L, PSPH, PTH2R, PTK2, PTK2B, PTPN2, PTPN7, PTPRB, PUS7, QKI, QRICH1,
R3HDM2, RAB10, RAB3GAP2, RAD17, RAD9A, RAI14, RB1CC1, RBMX, RC3H1, RDX, RERE, RFX2, RFX3, RHBDD2, RHOT1, RMND5B, RNASE3, RNF111, RNF169, RNF2, RNF38, RPS16, RPS3, RRP36, RTN4,
S100PBP, SAMD8, SBF2, SCAF8, SCAI, SCARB1, SCFD2, SCMH1, SEC11A, SEC24A, SEC24D, SEC31A, SEC63, SENP5, SERP1, SETD5, SETX, SFPQ, SFXN5, SGMS1, SHLD1, SIL1, SIPA1L1, SLC25A2, SLC25A21,
SLC25A42, SLC27A4, SLC31A1, SLC35D4, SLC38A1, SLC6A8, SLC7A5, SLCO2B1, SLMAP, SMAD3, SMC5, SMG6, SND1, SOAT1, SOAT2, SORCS1, SPATS2, SPATS2L, SPG11, SPIDR, SPIRE1, SPOP, SPTAN1, SQLE, SRBD1,
SREBF2, SRSF4, SSBP3, SSRP1, ST3GAL3, STAG2, STARD8, STIP1, STON2, STX5, STXBP4, SUPT3H, SUPT6H, SUSD1, SYNJ2, SYNRG, TAF1, TAF15, TAF4, TANGO2, TBC1D20, TBC1D22A, TBC1D8, TBL1X, TBL1XR1,
TCAIM, TCF12, TCF3, TENM1, TENT2, TEX10, TGFBR3, THADA, TIMM23, TIMM23B, TMEM131, TMEM135, TMEM245, TMEM41B, TMEM59, TMEM63B, TMSB10, TNKS2, TNPO1, TNRC6B, TOMM70, TOP3A, TPI1, TPM4, TPR,
TRA2A, TRAK1, TRIM24, TRIM44, TRIM5, TRIP12, TRPM7, TUBGCP3, TUT4, TXN2, TXNRD2, TYW1B, UBE2D2, UBL4A, UBXN7, USP34, USP39, USP48, VPS13A, VPS35, WARS1, WDHD1, WDR62, YEATS2, YWHAE,
YWHAG, YY1AP1, ZBTB20, ZBTB38, ZC3H12C, ZC3H3, ZC3H7B, ZC3HAV1, ZCCHC7, ZCCHC8, ZDHHC17, ZFAND3, ZFPM2, ZMYM2, ZMYND8, ZNF148, ZNF3, ZNF394, ZNF496, ZNF609, ZNF791, ZNF800, ZNF804A, ZZZ3

Gene list: K562 S3I-201 10NM 24H
